# ASAH1

Organism: Homo sapiens
Source: CM4AI KOLF21J CRISPRi Gene Perturbation Atlas, Harmonizome

Up-regulated genes (225):
AANAT, ABCA8, ABCC11, ACE2, ACTL8, ADAMTS10, ADRA2A, AGO2, AKR1B10, ANXA13, AQP4, AREG, ARHGAP20, ARHGAP27, ARID4A, ASAH2, ASIC4, ASPHD2, ATP10D, ATP2C2, AVP, BAAT, BMP3, BPI, BPNT2,
C3AR1, C5orf46, C9, CARD9, CCDC187, CCDC198, CCDC83, CCNF, CCR7, CDC34, CDH19, CEACAM16, CELF6, CIMIP3, CIMIP6, CLEC1A, CLEC5A, CLP1, CLRN1, COMP, CORO6, COX7B2, CPHXL2, CPN1, CPSF3,
CRYGB, CSPG5, CXCR5, CXorf58, DAW1, DCAF12L2, DENND1B, DERA, DEUP1, DIAPH2, DLL4, DMBX1, ELAVL4, EMCN, EPGN, EPHA10, EPHB3, ERVW-1, FAAP100, FAM153A, FAM187B, FBXO34, FMNL2, FNDC1, FPR2,
GABRA5, GALR2, GAPDHS, GARIN1A, GARIN6, GASK1B, GDNF, GGN, GJD2, GLYATL1B, GNA14, GP1BB, GPHA2, GRIA2, HEPN1, HK3, HMGCLL1, HRG, HSD17B1, IL1A, IL1R1, IL26, IL33, ING5, INTS7,
IQCF3, KCNN4, KCNRG, KCNT1, KCTD18, KRT14, LAMB4, LBX2, LCP1, LDB2, LIPH, LITAFD, LMX1A, LOC122526780, LSM2, MAB21L1, MBOAT4, MEGF6, MEIS2, MEOX2, MGAT4D, MIA, MIB1, MOBP, MRGPRE,
MTARC1, MTTP, MYO1G, NLRP6, NMUR1, NOTCH2, NPPA, NRG4, NRSN1, NTN5, NTRK2, NUTM2B, NXPE2, NXPE4, OCM, OR10A3, OR14A2, OR2L3, PABPC1L2B, PANO1, PCYT2, PDCD7, PECAM1, PFN4, PHGDH,
PKP1, PLCXD3, PLEC, POLE2, POU2AF1, PPP1R3A, PPP4R2, PRB2, PRDM12, PRICKLE4, PRPF4, PRR18, PRR35, PSMC2, PSMD4, PTGDR2, PTGER4, RAB10, RAB7B, RELT, RGCC, RGPD1, RGPD3, RPL38, RPS10,
SDS, SFTPD, SIGLEC15, SIX3, SLC13A5, SLC22A14, SLC6A12, SMIM22, SPAG11A, SPATA4, SPDEF, SPINT4, SPMAP2L, SPMIP9, SPTBN5, SQOR, SRL, ST7L, SWI5, SYCP2, SYT15, TAS1R3, TAS2R30, TBX3, TDRD15,
TEX52, THBS3, TIGD3, TLCD3B, TM4SF1, TM4SF4, TMEM225B, TMEM229A, TMIGD3, TNR, TPSD1, TSGA13, TSPAN32, TXN2, UBE2D3, UCKL1, UMOD, UNC5B, USP26, VEZT, VWA7, WEE2, ZNF593OS, ZNF623, ZPLD1
